Organism: Mus musculus
Source: Enrichr library RNAseq Automatic GEO Signatures Mouse
Set type: genes differentially expressed between conditions of a GEO RNA-seq study

Up-regulated or higher (250):
2610008E11Rik Abat Abca8a Ace Ackr4 Adcyap1r1 Adgra2 Adm Adra1b Agap1 Ahr Akap12 Akr1c14 Aldh1a1 Aldh1a2 Alox5 Anxa1 Apc2 Apod Arap3 Arhgap20 Arhgap24 Arhgap42 Arhgef40 Arnt2
Axl Bahcc1 Basp1 Bmp4 Bmp6 Bmp7 C1s1 Cavin2 Cbx6 Ccn2 Cd248 Cd33 Cdh11 Cdh13 Cdkn2b Cep85 Cfh Cflar Chd9 Chst15 Cldn1 Col28a1 Col4a1 Col4a2 Col7a1
Col8a1 Cox6b2 Cp Cpz Crim1 Crmp1 Ctxn1 Cx3cr1 Cygb Cyth3 Dact3 Dbn1 Dcbld2 Ddah2 Dennd2a Dennd2b Dlg5 Dmd Dtx4 Ebf2 Eda2r Efemp1 Elobl Epha4 Epn2
Esm1 F13a1 F3 Fam131b Farp1 Fhl1 Folh1 Foxg1 Fzd2 Gata6 Rgs16 Gjb5 Gli2 Gm6882 Gna12 Gna15 Gnai1 Gpc4 Gpc6 Gpr161 Gramd1b Gucy1a2 Hdac7 Heg1 Hexb
Hic1 Hif3a Igdcc3 Igf2 Igfbp2 Igfbp6 Il10ra Il21r Inka2 Inmt Inpp4b Inpp5d Irag1 Irgm1 Islr2 Itgb8 Jag1 Jcad Kcnab1 Kdr Kif1a Klf15 Klf5 Klf7 Kmt2e
Lama2 Lamb2 Lifr Lrrc17 Luzp1 Lyl1 Marcks Meis2 Meox2 Mettl3 Mfap2 Mfap5 Mgat3 Mical2 Mmp2 Morc1 Ms4a14 Mturn Mxra7 Nbeal2 Ndn Ndnf Nes Neurl3 Nid1
Nkain4 Notch3 Nox4 Npnt Npr3 Nr2f1 Nr2f2 Nrxn2 Ntn4 Nuak1 Nynrin Osr1 Osr2 Otud7b Palm Pamr1 Pappa Pard3 Pbx1 Pcdhb17 Pcdhgb1 Pde3a Pde5a Pdgfrb Pdlim2
Pdzrn3 Pear1 Phldb2 Pik3ip1 Pknox2 Pla1a Plekhh2 Plxnc1 Pml Pomk Pou2f2 Ppp1r12b Prag1 Prex1 Prkcb Prrx1 Tns1 Rab11fip5 Rab3il1 Rap2a Rarb Rbms3 Rbp1 Rem1 Rftn1
Scara5 Sema6d Serinc3 Shroom2 Slc1a6 Slco3a1 Smoc1 Smpd3 Sntb2 Sorbs2 Sorbs3 Sparcl1 Sptbn1 Ssbp3 Ssh2 St6gal1 Stim1 Stk10 Sulf1 Susd2 Svil Synpo Tenm3 Tent5b Tgfbr2
Tgtp1 Thsd7a Thy1 Tm4sf1 Tmcc3 Tmem106b Tmem35a Tmem44 Tmtc3 Tnxb Tpcn1 Ttyh3 Uchl1 Vav2 Vegfd Ypel3 Yy2 Zbtb20 Zeb1 Zfp462 Zfp532 Zfp592 Zfp608 Zfp652 Zfpm1

Down-regulated or lower (250):
Nr4a1 Il1rl1 Phlda1 D16Ertd472e Has2 Gpt2 Vegfa Vim Socs3 Ucma Nt5e Arrdc3 Rasd1 Col9a1 Nrn1 Id1 Gas6 Ccdc80 Megf6 Foxc2 Hr Mrap Serpine2 Fbln7 Gfpt2
Plin4 Eprs1 Galnt13 Osgin2 Lmna Gadd45b Klf4 Ugp2 Cnn1 Sdc3 Ell2 Dbi Aspg Id2 Bcl3 Col27a1 Nr4a3 Errfi1 Prnp Col5a2 Loxl4 Rorc Tiam2 Bag3 Smad6
Wwp2 Junb Igsf10 Fzd1 Maff Fgfr2 Ccl7 Ptx3 Enpp2 Lmo4 Adamts4 Gpr153 Engase Enc1 Higd1a Smim3 Fibin Mt1 Col6a2 Ptgs2 P4ha3 P4hb Glrx Cyp51 Coxfa4l2
Col6a3 Susd5 Plagl1 Dgat1 Acan Tgfa Cbx4 Gfpt1 Hoxa11 Tnfaip6 Hapln1 Mest Ctdspl Slc25a25 Clip4 Itih2 Cbarp Bhlhe40 Plau Cthrc1 Zfp36 Serpina3n Rabgef1 Adam23 Ccn5
Mt2 Sdk2 Aebp1 Col12a1 Anxa8 Aldh1a7 Robo2 Steap3 Lif Trabd2b Vdr Mthfd2 Midn Plod2 Fgfr3 Snai1 Abi3bp Adra2a Prg4 Mme Kng2 Csf2rb2 Edil3 Prr5 Igf1r
Col11a2 Col9a2 Htra3 Col11a1 Sdk1 Gclc Timp1 Emd Phgdh Usp2 Mmp13 Zfp703 Rnf144a Id3 Fmod Mif Scube1 Tob2 Tpi1 Olfml2b Sik1 Efemp2 Tln2 Slc9a6 Fosb
Aldh1l2 Tob1 Prdx6 Fam13c Pitx1 Clu Ugdh Slc16a3 Serpina3m Dusp1 Pmvk Bmp5 Dlx5 Gpc1 Cdsn Pde4d Sox9 Fabp7 C4b Lcn2 Mrc2 Cox4i2 Itga10 Igf1 F5
Tsc22d1 Sparc Kcne4 Ppic Loxl3 Mtus2 Fgf7 Slc6a17 Col2a1 Hsph1 Rrm2 Rgs2 Ecrg4 Gpx3 Hbegf Tcim Uap1 Gcnt2 Ptprn Rnf125 Unc5c Ppp1r3c Sdc4 Plcd1 Lum
Clmp Chsy3 Plaur Slc16a1 Fosl2 Armh4 Tiparp Cpxm2 Myo1d Sphk1 Gprc5a Hmgcll1 Itgal Col9a3 Qsox1 Ptp4a1 Fos S100b Dnm1 Ptpn2 Pde4b Cd24a Unc45a Itgbl1 Pim3
Fosl1 Chsy1 Socs2 Il1rn Srpx Ism1 Dcn Masp1 Plpp1 Tnfsf11 Rbp4 Col1a2 Eef1a2 Nr4a2 Mvk Fap Comp Tubb2a Prelp Epha2 Adam12 Chst11 Slc39a14 Flrt3 Nfil3

Gene list: Mettl3-Mediated M6A Fate Osteoporosis GSE114933 1
Study: GSE114933
